Gene list: CRCGN016_MCF10A.TP53.M_24H:A23
Species: Homo sapiens
Database: Harmonizome dataset Carcinogenome Chemical Perturbation Carcinogenicity Signatures
Description: melphalan 32.65 um perturbation at 24 h in MCF10A.TP53.M (Carcinogenome)
Set type: small molecule perturbation
Association: gene-small molecule perturbation associations by differential expression of gene following small molecule perturbation
Measurement: gene expression by L1000 assay

Increased expression (73):
PTGS2 SPAG4 STIMATE TCEA2 HERC6 AGR2 RRS1 CNRIP1 CCL2 INPP4B ICAM3 SUV39H1 ACAA1 NGRN SLC2A6 CDC45 THAP7 ST6GALNAC2 LRIG1 OAS3 CYB5R1 TICAM1 MINDY1 MYBL2 NFATC3
INTS3 RIGI DNMT1 LOC122526780 SNCA PDLIM1 PRR15L STXBP1 PWP1 RNF34 UFD1 STAP2 CENPM IFIT1 MLLT11 CCNE1 BRCA1 EPHX3 ATP6V1E1 PCDHB11 ORMDL2 CRCT1 UBR7 NOP10 INPP1
IFI35 TMBIM1 MED15 DGCR6L SPRR1B ISG15 RIC8A PSMB8 IL32 MRPL17 PARP12 SPRR3 ACLY CCDC69 USP18 TRMT2A SNRPD3 IFIT5 CASZ1 ABCA7 RHCG ASL LRP10

Decreased expression (63):
CDC20, UBE2C, PSRC1, KIF20A, CCNB2, TOP2A, PLK1, NLRP4, ASPM, DEPDC1, CIAPIN1, HMMR, CCNB1, KIF14, H2BC12, PRR7, ZSCAN9, RNF167, NEK2, LBR, MTERF3, PSME3IP1, NCAPD2, H2AC6, TCERG1,
HSPA1A, EBAG9, UGGT2, CDHR1, GPSM2, TEX10, NIPSNAP2, MNDA, AURKA, HERPUD1, CDX2, BIRC5, KIF11, RBM12B, CHD1, INTS8, CLCC1, GLYAT, SAYSD1, CLIC4, SLC35F2, CENPA, MRPL37, RPGRIP1L, SNAI2,
ENY2, TBC1D15, TSEN2, SSBP3, ZFC3H1, FKTN, TRMT13, CLASRP, KRT14, CENPE, RBL2, MMP13, WRN
